Organism: Homo sapiens
Source: Harmonizome dataset NIBR DRUG-seq U2OS MoA Box Gene Expression Profiles
Set type: drug perturbation
Association: gene-drug perturbation associations by differential expression of gene following drug perturbation
Measurement: gene expression by RNA-seq

Increased expression (3):
- THOC6 (THO complex subunit 6)
- CDC20 (cell division cycle 20)
- DTYMK (deoxythymidylate kinase)

Decreased expression (1):
- HSDL1 (hydroxysteroid dehydrogenase like 1)

Gene set: CA-31-EL19_0.1uM
Dose=0.1uM, 1-((2,6-Difluorophenyl)sulfonyl)-4-(2,3-dihydro-1,4-benzodioxin-6-ylsulfonyl)piperazine, Activator of human pyruvate kinase M2 targeting PKLR, PKM (Novartis, 25210493)
Link: https://pubchem.ncbi.nlm.nih.gov/compound/25210493
